# CRCGN015_MCF10A_48H:L08

Organism: Homo sapiens
Source: Harmonizome dataset Carcinogenome Chemical Perturbation Carcinogenicity Signatures
Set type: small molecule perturbation
Association: gene-small molecule perturbation associations by differential expression of gene following small molecule perturbation
Measurement: gene expression by L1000 assay

iq 31.94 um perturbation at 48 h in MCF10A (Carcinogenome)

Increased expression (3):
- INTS3 (integrator complex subunit 3)
- PRKCH (protein kinase C eta)
- NOL3 (nucleolar protein 3)

Decreased expression (2):
- STXBP2 (syntaxin binding protein 2)
- CTSD (cathepsin D)
